Organism: Homo sapiens
Source: Harmonizome dataset Tahoe Therapeutics Tahoe 100M Perturbation Atlas
Set type: drug perturbation
Association: gene-drug perturbation associations by differential expression of gene following drug perturbation
Measurement: gene expression by RNA-seq

Increased expression (100):
SVIL, ERRFI1, HSP90AB1, SERPINA1, CCL20, FAM107B, APOB, EEF1A1, POTEF, HSPD1, FAT1, DCBLD2, HIVEP2, KYNU, MBNL1, MBNL2, DSTN, RPL3, MYH9, TXNRD1, ICAM1, LIMS1, PSME4, A2M, JMJD1C,
ANKRD1, SOD2, NEDD9, IGF2BP2, PAWR, EEF2, CRY1, PABPC1, PDLIM5, CTNNAL1, SDC4, TOP1, SMURF2, SYNE1, NPM1, CLIC4, HNRNPA1, KIF21A, SPATS2L, AHR, MACF1, EZR, PCBP2, RPS18, ITGAV,
DSPP, SIK3, MRTFA, ANO6, DIAPH1, HSPA1B, CORO1C, DDIT4, RASA2, CRIM1, SAMD4A, NFE2L1, FTH1, CSGALNACT2, TLE4, SPTBN1, USP47, FHIP1A, ITCH, ADAM9, CPE, BIRC3, AKAP13, FOXO1, HSPA1A,
EIF4B, BTAF1, HSP90AA1, FERMT2, ITGB1, GRB10, SERINC1, NFKB1, USP6NL, ZBTB38, DSCAM, ABTB2, OLA1, PDGFC, BCL2L1, DCBLD1, JAK1, CEMIP2, UBC, MAPK8, OPTN, TGFBR2, PTPN11, ACSL5, MYO1B

Decreased expression (100):
IGF2, GPC6, SERPINA3, C3, SLC38A2, TPT1, SERPINE1, FN1, NPAS2, MAML2, AKAP12, CP, EHBP1, MT2A, APOA2, NDRG1, GMDS, TMSB10, RPL37A, SCD, ATP10A, RNF213, TIMP1, MAGI2, HMGA1,
FNDC3B, EML4, ZMYND8, GNAS, RPS24, IFITM1, LRMDA, ZHX2, RPL35A, RPLP1, RERE, RPLP2, CAMK2N1, RPL26, RPS27A, P4HA1, RPS29, ROCK2, FTL, RPL11, TM4SF1, FMNL2, EGR1, RRBP1, RPS19,
PEG3, RIGI, PLIN2, ISG15, TMEM123, RPL9, INTS6, RPL19, VEGFA, IFI6, PTTG1IP, H1-0, RPL28, ERGIC1, GPC3, MSI2, RNASET2, PRKCA, ITGA1, TIMP2, FOXN3, APOE, DHRS3, PTPRM, MTUS1,
NKD1, ACSL4, RPS21, FRMD5, APOC1, ATXN1, WSB1, CCDC146, GK, PLXDC2, PDGFB, RPL31, RPL12, ZFHX3, RPS25, RAD51B, ZBTB20, PKM, MX2, TRMT11, ROBO1, RPL36, RPL23, NPR2, SCN9A

Set: Torkinib_HepG2/C3A
Torkinib perturbation in HepG2/C3A cell line (Tahoe Therapeutics)
